Cdk9 Degrader Multi-Targeted Cdk GSE89385 2
Homo sapiens, Enrichr library RNAseq Automatic GEO Signatures Human

Study: GSE89385
Set type: genes differentially expressed between conditions of a GEO RNA-seq study

Up-regulated or higher (250):
RPS14, GPX4, RPS7, RPL9P8, SOD1, PGK1, MSN, TXNIP, MTATP6P1, SKP1, PGAM1, SNRNP200, RPL32, RBM15, RTL10, SRP14, RPL6, RPS19, RPS9, MT-CO1, GSTP1, RPL37, RPL3, RPS15A, TNPO2,
MTND4P12, FTH1, FKBP8, GNAQ, ATP5F1B, GIGYF1, RPLP2, PDAP1, FTL, RPS12, MT-ND6, COX7C, CPSF1, MTRNR2L12, PRR11, COXFA4, COX4I1, RBM33, ARK2C, RPS8, RPL35, SH3BGRL, RPL27A, OST4, RPS28,
RPL36, NSUN5P1, EEF1G, RPL19, PRDX1, DBI, XRCC6, NINL, UQCRQ, MTND1P23, LY6G5B, H3-3A, HNRNPA2B1, RPL11, ATP5MG, PCNT, LDLR, CFL1, AGAP6, RPS10, RPL31, RPL30, UQCRB, SEPTIN6, TMEM230,
RPL9, RBM3, MTRNR2L4, MT-ND3, HDAC1, ANKRD11, RPL27, MT-CO3, TMSB4X, RPL10A, LCP1, RPL21, MYL6, YBX1, NME2, FXYD2, GSTM1, BCL11B, EEF1A1, MDH1, RPL38, RPS17, PRDX2, FKBP1A, EIF3L,
LDHB, PAIP2, HNRNPA3, AP2M1, RTEL1-TNFRSF6B, RPL22, RPL26, RPS27, RPL13A, TMSB10, RPSA, RPS13, RPL4, B2M, RPS4X, PABPC1, PEBP1, ARHGDIB, MT-ATP6, CHCHD2, SCP2, RPS18, GAPDH, CSDE1, CALM3,
RPS27A, MTRNR2L6, RPL13, BIRC5, HP1BP3, RPL7, HGS, RPL15, MZT2B, MT-CO2, ZC3HAV1, RPS29, EEF1D, RPS15, RPS16, RPLP0, MTRNR2L8, RPL34, RP11-761N21.2, SREBF2, UBE2G2, CIT, PSAP, MTCO1P40, MTND2P28,
PPIA, ILF3, CUX1, RPS3A, NKTR, RPL18A, ATP5ME, TUBB, RPS3, LSS, STX16, ANP32E, UBA52, RPL7A, RPL36A, DOCK2, RPS24, COX6C, RPL23A, TSPOAP1, RPL37A, RPL35A, SMARCC1, SUMO3, CD46,
SEPTIN2, TPT1, ATP5F1E, AIF1, GUK1, SNRPD2, TYMS, SEPTIN1, HMGN2, TUBA1B, RPS6, RPL41, RPS20, LIG1, ENO1, RPS25, PHF1, TXN, DDX39B, TMA7, SERF2, RPS2P5, CTC-575D19.1, ATP5PF, HINT1,
RPL10, MT-ND2, RPS5, COX6A1, RPLP1, SEM1, SPIDR, RPS11, HMGN1, PSME1, MT-ND1, CDK5RAP3, OAZ1, CD99, RHOA, STMN1, CCNL2, MSI2, GNAS, MTRNR2L1, LSM4, MACROH2A1, MIF, RPL29, RPS23,
PRKCA, HNRNPC, FAU, MT-CYB, MT-ND5, ARHGAP33, ASH1L, ATP5MF, DHFR, RPL8, RPS2, GNAI2, PPP6R2, RPL12, UBL5, RPL39, PRC1, AKR1B1, RPS21, MT-ND4, ELOB, MT-ND4L, RPL23, COX8A, PILRB

Down-regulated or lower (250):
DYNC1LI1, HSPA13, CCT2, BRD2, PRPF4, TLK2, NAMPT, NOAZFP, PPP4R3A, SEPHS2, PSMG1, MSH6, WDR82, PSMC6, NFYA, NMI, RRM2, GRSF1, EIF5, SLC71A1, UBC, SNRNP40, SMC3, G3BP2, SLC1A5,
BCAS2, BRIX1, YEATS4, DTL, ZNF770, MRPL32, KPNA2, IWS1, TFG, SRSF2, QRICH1, USP7, MYC, CANT1, STK17B, MRPL15, SEL1L, RRP1B, TRIM24, PWP1, SYPL1, RAE1, LMNB1, WDR43, CLTC,
GIMAP5, BRMS1, PPP2R2A, FIP1L1, MRPL39, EXO1, NIFK, SCAF8, YTHDF3, HNRNPD, CCNA2, AEBP2, ZNF317, RASSF5, PRPF38B, SAFB, AKAP1, SART3, ACSL3, CCNE2, DDX55, SRSF7, NOP16, PCNA, DNAJB11,
SLC1A4, MZB1, SIN3A, RIOK1, GPBP1, PPIF, ZFAND5, SLC7A1, CD2, STARD7, JADE2, UBE2O, ZBED5, HK2, MRFAP1L1, NAA15, MRPL18, EIF4A2, FRG1, TLE3, CNOT6L, B3GNT2, PREB, CDKN2AIP, BAZ1A,
DNAJA1, PRMT5, SLC16A1, CDC25A, GCLC, SRPRB, TUBB4B, RTL6, CALR, EIF4E, MAK16, SLFN11, GNL3, WDR75, GRWD1, IRF2BP2, TGS1, MPHOSPH10, CASP3, CEBPZ, GMPS, MMADHC, KDM3A, SETD5, UBAP2L,
SLC43A3, GOLPH3, CCDC117, NOL11, CTNNB1, AHSA1, MAX, GEMIN5, CSTF1, OTUD4, STK17A, ARL4C, SQLE, SRSF1, TIMM23, FAM111B, CCNB2, PPP1CC, PHRF1, LCP2, IVNS1ABP, ZNF639, WDR3, CNOT8, EI24,
POGK, RSL1D1, HSPA5, LTV1, CHORDC1, PAF1, CUL1, ZNF266, WTAP, PIK3R1, ARF6, RPL7L1, ETS2, MANF, C19orf48P, UBE2G1, ATF4, DENND2D, MEPCE, DNAJB1, CCDC86, ASF1A, JADE1, ERBIN, DNAJC7,
GMNN, GIMAP7, KDM5B, ZNF518A, SRP68, HNRNPDL, AURKA, GNL2, HERPUD1, VANGL1, NCOA5, MRGBP, RSRC2, MAT2A, MTF2, AMD1, PLK4, BAG2, IP6K2, CXCR4, HSPA8, ASXL1, RRP1, FARSA, IST1,
SLC38A2, COPS2, SLC20A1, USP1, CDC6, CCR9, NOL7, MRPS26, PPP1R8, RCOR1, DNAJA2, MYB, PNRC2, JAKMIP1, CHD1, GNPNAT1, NHERF1, CDV3, SLC29A1, PPP1R10, ADSS2, CSE1L, ABL1, UTP18, HSPA4,
GTF3C5, PSMD14, IMP4, HSPH1, DRG1, SIAH2, ZNF146, GTF2A1, LDHA, RAB14, NOB1, NET1, STAU1, SMG9, PAIP1, TARS1, MCMBP, FTSJ3, DDX3X, SLBP, SRSF3, ICMT, PAGR1, XBP1, RBM5
